Gene list: LJP006 MDAMB231 24H-CGP-60474-0.37
Species: Homo sapiens
Database: Enrichr library LINCS L1000 Chem Pert
Set type: genes differentially expressed after treatment with a drug or compound
Resource: https://clue.io/

Up-regulated or higher (128):
ATF3 HLA-DRA CES1 TYROBP SAMSN1 GUSBP3 SPON1 MT1M LOC100272216 CETN2 GYG2 HIP1 TNS1 F13A1 MFAP4 SCGB1A1 FBLN1 PRELP SERPINF1 AQP1 TMSB15A FOLR1 EGR2 ACKR1 IFITM1
PTGDS SDC2 SFRP4 MMP1 ITM2C CPE QPRT SPARCL1 CILP PTGS1 ASS1 CLU GPX3 FABP4 DLK1 PLLP FRY A2M NR4A1 RBP4 EGR1 SPARC CALD1 TPGS2 IGFBP3
IGFBP2 COL11A1 PCOLCE2 PRKAR2B AAMDC VWF SNX10 THBS4 VWA5A ERBB4 ALDH5A1 HOXA10 XIST FABP5 SLPI ITGAV FHL1 CFD IL1RN GPNMB MXRA5 ITM2A BACE2 GUK1 TP53TG1
MAOA SLC35A3 EGFL6 PTPRC NPR3 PLVAP RARRES2 MEIS1 HLA-DQB1 SCG2 LAPTM4B RGS5 RAMP1 GUCY1A1 ADH1B ENPP1 COMP CDH1 COL10A1 LAMP3 CFI CADM1 ENPP2 STC1 LRRC15
GPR137B PLIN1 HLA-DPA1 ADIPOQ CD84 ACKR3 RBP1 FAM107A ASPN GADD45B CHRDL1 CTTN GUCY1B1 FOSB HMGN5 SERPING1 LGALS3BP SELENOP AOC3 CD48 ME1 STK38L HLA-DQA1 TSPAN13 IL1R1
SULF1 SLIT3 IDS

Down-regulated or lower (77):
S100A12, ATP1B1, PLAC8, CEACAM5, MARCKS, TIMM9, USP22, BLCAP, NOTCH2, CCNA2, LASP1, TXLNA, CEP55, CDC25B, MCM3, DNMBP, MAPKAPK2, UGCG, UBE2S, NDC80, KLF4, DNAJC7, CDC25A, HNRNPH1, CA2,
CDC20, CEACAM6, ABCF3, TCN1, USP1, AP2B1, KIF20A, ARF6, SNRNP40, MAP4K4, YTHDF1, TUBB3, MRPS30, IMPA2, EZH2, TMPO, PCNA, POLE2, PTX3, USP7, CDC42EP3, TFF1, DNAJB1, CTBP2, FZD7,
RAE1, FOSL1, SCAND1, MELK, EIF4E, RCHY1, PPP3CA, JMJD6, PLK2, AURKA, JADE2, TRAPPC3, POU2AF1, DKK1, TRAM2, NUP62, GCH1, DLGAP5, LBR, SLC16A3, LMNB1, CCNB2, VAPA, TUBB4B, NET1,
MACF1, ELOVL6
